Organism: Homo sapiens
Source: Harmonizome dataset LINCS L1000 CMAP CRISPR Knockout Consensus Signatures
Set type: gene perturbation
Association: gene-gene associations by differential expression of gene A following perturbation of gene B
Measurement: gene expression by L1000 assay

Increased expression (250):
CA2 XIC TLCD3A CHP1 PRDX2 TMEM45A FGFR3 XPO7 ADORA2B LAPTM4B NUSAP1 RPA3 FABP7 BEX3 TUBB2A CLCA1 PITX3 LGALS13 PI3 S100A2 ENO2 KRT1 TYRP1 AHNAK2 SLC4A4
CA12 PLK1 SLC6A8 SLC3A1 PDZD8 ELANE HMBS CDCA4 DEFB1 MS4A3 IMPA2 PLAT TCN1 PLBD1 EGLN3 AKR1B10 FCGBP IQGAP2 HAL UGT2B17 LTF ID1 RNF167 PLP1 RASGRP1
IFITM2 H2AX RNASE2 NAT1 EMP3 LORICRIN MPO FGFR1 SELL SLC26A2 SDHAF3 SPINK5 WFDC2 S100A7 VCAN SLC4A1 MRPS33 FABP1 GINS1 SERPINB3 HSD11B2 CLEC11A AQP3 PSRC1 CSTA
IFITM3 ZDHHC4 BIRC5 DCXR NFKBIE DLD DIPK1A ANO10 KRT6A C1QBP SPA17 LY6D OXA1L ACAT2 TNFAIP3 OIP5 PRKAR2B KLRB1 NETO2 FAM171A1 GLTP SLC16A1 NMB EMX2 ITM2C
CHP2 HBD S100B PRKCA ID3 PTTG1 FOXC1 PLPBP MGAM KIF20A PTPRZ1 FXN CD1D EIF5A KRT10 ATP6V0E2 JARID2 ID2 ASH2L PKM KAT7 HP NRN1 HPF1 SPRR1B
ARG1 IFITM1 PCCB FCER1A DET1 SNCA HILPDA TOMM22 HOXB7 ELP5 ADH1C BBOX1 SERPINB4 TECR FTO MINPP1 NANOG ATP11B SLC25A11 ANXA6 PMP2 IKBKE PSAT1 SHCBP1 NDUFA9
DNMT3B CTSG MMP8 MSX1 CCNE2 EAPP AURKB OLFM4 ACP6 LMNB1 ZW10 SGCB HMMR NCAPD2 C9orf40 CEACAM8 TTC1 RPP40 CST3 IFT52 PNMA2 TMEM231 CLC NLRP2 NDN
NCAPG2 TLR3 RPS5 AOC1 TNFAIP8 CLCA4 MRPL39 L1TD1 VPS72 ITGAE STT3A POLR2C LGALS2 CDH6 PRTN3 MANEA TMCC2 SALL2 SLC2A1 TKTL1 PCYOX1L GLDC CHKB SALL1 AHSP
IFT46 LSM2 ACSBG1 DAD1 COL3A1 ARL2 TMEM168 PTGER3 NSG1 C11orf71 PLLP SIVA1 SLC25A37 PUF60 PIMREG CDCA3 PPP2R1B MRPL16 NAE1 RCN2 THY1 MICALL1 ARL3 PRPS1 CDKN2C
STOML2 THYN1 M6PR PGCKA1 PLA2G2A PCLAF TPX2 FAM234B RELB CLCA2 ERGIC3 CDC20 PDZK1IP1 AMFR CPVL ZG16 CNN3 HMGCS2 GPR65 ENC1 FCN1 GPA33 ARHGAP32 AMD1 HEATR3

Decreased expression (250):
RPS4Y1 IFI27 APOD MX1 RB1 AMDHD2 KDM5D EIF1AY AZGP1 SAT1 KRT7 TM4SF1 GNG11 ACOT9 ARHGAP29 LIMCH1 IFI44L PAX5 CXCL13 PALLD IKZF1 AMIGO2 TPD52L1 CD55 DNAJC12
HSPA1A VWF WSB1 IFIT1 EGR1 CLU MET NTRK2 ISG20 HSPH1 ATF3 CPE SLC1A1 SYBU RBM47 SMARCA2 MAP7 HSPB8 RPS6KA2 TACSTD2 AGR2 DDX3Y ISG15 BRD4 PLXND1
ASS1 CDKN1A TBX3 TBC1D9 VLDLR PCP4 ADGRF5 IFI44 SERPING1 CYRIA PCDH9 CDH5 ZBTB16 RTN2 ADCY9 MLPH CCN2 STC2 SLC16A6 CDH11 ARAP2 ADIRF RGS16 MGP CLDN3
JUP COL14A1 LMO2 TIMP1 PDE8B SLC38A1 PERP TYMP CEACAM6 ENPP1 SEMA3C MYBPC1 CLDN4 CCNG2 KRT18 KRT19 PPP1R13B IFI6 FOSB PLA1A NEBL NEFH CKM ATP2B1 ANXA3
CCNA2 MVP TSC22D1 KIF2C SWAP70 XAF1 SPOCK1 LRRFIP1 SMS ROBO1 ZMIZ1 KANK1 ABAT MN1 SLC7A8 MEF2C IER5 EPCAM PDLIM3 KIF5B GRN CLIC5 PPP3CA IL13RA2 MFAP4
PLK2 HSPA6 BCAT2 SETBP1 ERG CFB FARP1 ADI1 OXTR PLPP3 INSR TIPARP AKR1C2 SORBS2 CRABP1 DRAM1 LRP8 DUSP4 RGL1 MAP3K5 SMARCC2 KLF6 MCFD2 BMP2 IRF7
ACTC1 LPAR6 TSPAN13 CD79A SP100 ZNF148 PLXNB2 LMO3 CSGALNACT1 BST2 GRK5 POLR2D DKK3 PDE2A TTC39A ARMCX3 A2M GADD45A RRAGC RCBTB2 LAMB3 IFIT3 TESC CEACAM5 COL15A1
IGFBP2 AQP1 DES MYH11 IGF2R PEG10 CXCL14 GABRE SASH1 TNFSF4 ZMYM2 SCGB1D2 TCF4 DAAM1 IRS1 INHBA FNDC3A CD19 BAG3 MGLL USP25 PLAAT3 HTATIP2 OAS1 IRS2
GARS1 IRAG2 RASIP1 CXCL11 CHST15 GPNMB RRAGD ZBED2 PDGFRA RFTN1 CAMKK2 TACC2 AIM2 CYP1B1 USP13 DCLK1 TFPI2 PCDH17 RAP2A NEAT1 SLCO4A1 NKX2-1 GSN LAMP3 LAMP1
EIF5B ATP6V1C1 CD46 DPP4 FILIP1L POU2AF1 RAP1GAP2 COBLL1 RCBTB1 DDAH1 NAV2 STAB1 FOXA1 NFIB JAK1 ORM1 CLCN7 CDK5RAP3 GLUL MYO15B ACKR3 PLCB4 MID1IP1 AKR1C1 PPP1R3C

Gene set: PKIA
protein kinase (cAMP-dependent, catalytic) inhibitor alpha. The protein encoded by this gene is a member of the cAMP-dependent protein kinase (PKA) inhibitor family. This protein was demonstrated to interact with and inhibit the activities of both C alpha and C beta catalytic subunits of the PKA. Alternatively spliced transcript variants encoding the same protein have been reported. [provided by RefSeq, Jul 2008] (NCBI Entrez Gene Database, 5569)
Link: https://ncbi.nlm.nih.gov/gene/5569
